GSE99187 1 V 0 GEMCITABINE MOUSE
Mus musculus, Enrichr library RummaGEO DrugPerturbations 2025

Study: GSE99187
Set type: genes differentially expressed after treatment with a drug or compound
Resource: https://rummageo.com/

Down-regulated or lower (1323):
Dcbld1, Ttc9, Arid4b, Tmem41a, Npdc1, Cep126, Tcf12, Bend7, Samd10, Sec61a2, Crtc2, Chmp4c, Trim10, Arl2, Kdf1, Zkscan5, Cdcp1, Pafah1b2, Tead3, Bmi1, Ctsw, Zbtb39, Ginm1, Rnf39, Ltbp1,
Tex10, Bpifb4, Pawr, S100a11, Rnf152, Plin4, Fhip1a, Spred3, Avpi1, Cc2d2a, Porcn, Pwwp3b, Tnfrsf12a, Fchsd1, Prrg2, Pard6g, Pcbp3, Smad1, Flot2, Lcorl, Pak6, Ninl, Ccdc149, Mst1r, Wipi2,
Slk, Raf1, Ift57, Ubtd2, Cgn, Cpeb1, Arhgef16, Kpna7, Mnd1, Cisd1, Tgfb2, Ano9, Hspb6, Optc, Nmt2, Kctd5, Sphk1, Ncam1, Hmgb3, Phldb3, Tdrd3, Atl3, Add2, Myo5b, Ctsk,
Dmd, Pls3, Nos1ap, Rundc3b, Grik5, Zfp687, Pfdn1, Casp3, Otud3, Tedc1, Erf, Styx, Sdc2, Lrrc28, ZNF358, Nabp2, Tjp2, Pthlh, Qars1, Higd2a, Mmp7, Nop14, Hsd17b7, Sdr39u1, Kcnmb4,
Cry1, Tlk2, Zfp512b, Ergic1, Fgd1, Ubxn7, Cacnb2, Dusp13a, Cd109, Tacc2, Furin, Bbln, Xrcc5, Galnt5, Ube2e2, Gipc2, Gpr161, Sec22a, Gal3st1, Slc26a9, Pigp, Sh2d5, Atp7b, Igfbp7, Dhx9,
Cwh43, Rras, Angptl2, Ctnnd1, Cnksr1, Mid2, Wwc2, Pcsk4, Sik2, Tmprss2, Rab34, Smurf1, Cdkl3, Sgcb, Brap, Ube3d, Gas2, Mtmr11, Syt7, Nek8, Rabgap1, Dbp, Ccdc68, Utrn, Nipal1,
Slc4a4, Rasef, Llgl1, Mtf2, Garem1, Lmo7, Ager, Fyttd1, Sox21, Fam171a2, Cavin4, Wwc1, Cpe, Ccdc116, Cyth2, Adgra3, Cd99l2, Elovl2, Tmub1, Cdyl, Sgsm2, Pappa, Arid2, Echdc3, Pdcd10,
Marchf4, Oxct2a, Aacs, Lrfn4, Fzd1, Dcc, Plpp4, Serinc5, Tmem216, Fa2h, Ephb4, Cops5, Tmem63b, Kdsr, Epc2, Zan, Sort1, Mrap, Hs2st1, Rtkn, Dlat, Pbx3, Rdh10, Plp2, Atg9b,
Rnf157, Ldhd, Ccdc62, Vps11, Ncs1, Lancl3, Rnpc3, Slc37a3, Pdcd6, Gprasp3, Aimp1, Rgp1, Zbtb41, Insl6, Odf2l, Khdc4, Kcnk1, Dvl3, Dab2ip, Osbpl3, Fat1, Slc26a8, Tusc3, Bcl9l, Coro6,
Icmt, Gpr19, Lpin3, Gata4, Bicdl1, Mis18a, Micall1, Dhx32, Fbxo24, Zfp185, Irf2bpl, Ctnnb1, Hspa2, Mtnr1b, Ube2i, Oplah, Ankdd1b, Klhl2, Plekhd1, Tmem117, Pcnx1, Dtnb, Cep170b, Cblc, Mfsd2b,
Vcl, Pcgf2, Plekhh1, TP53BP2, Klhl11, Get4, Hrct1, Lamc2, Lamb3, Ankra2, Jade3, Spaca6, Prnp, Mpzl2, Npr2, Strn3, Vsig10, Ppm1a, Chic2, Ogdhl, Tspan7, Zfp507, Ppic, Ryk, Tbc1d2,
Itgb4, Otos, Tll1, Atg4a, Arhgef28, Spata9, Tbrg1, Tyro3, Dlg5, Il17d, Eddm3b, Myo6, F8, Ajuba, Fitm2, Pkd2l1, Tcea2, Zfp664, Smarca1, Tc2n, Arhgap21, B4galt2, Fam107a, Txnrd3, Pdxdc1,
Limk2, Scai, Tecpr1, Nudt8, Cd2ap, Iqcb1, Efna1, Rest, P2ry2, Myzap, Calr3, Kif1c, Lmntd2, Armc10, Mllt11, Cnot12, Frk, Acsbg1, Rundc3a, Dbr1, Crb3, Gpc1, Trip6, Dip2a, Prune1,
Cmtm8, Cdk16, Map1b, Slc44a1, Angptl3, Crtam, Tshz1, Sack1h, Aff4, Pllp, Cttn, Aggf1, Mecom, Sdcbp2, Slc26a4, Tmeff1, Eaf1, Sytl1, Nt5c2, Frmpd1, Lcn6, Large2, Dyrk3, Ctse, Ptpn21,
Pcbp4, Draxin, Rufy2, Flywch1, Tmem150c, Nt5c3, Tmem150a, Vma12, Ngf, Arhgap40, Edc4, Sack1f, Cc2d1a, Pip5k1a, Mycbp2, Ephx4, Pdlim5, Samd14, Cadm4, Ablim1, Tcp11, Fkbp7, Plekhn1, Adrm1, Ctf1,
Prss22, Capn5, Zfp771, Eml2, Reep2, Igf1r, Jup, Ifnlr1, Usp20, Crocc2, Tnk2, Rnf11, Tns2, Pde4c, Lnx2, Fbxl13, Gpr50, Qser1, Spryd3, Serpinb5, Macc1, Gap43, Tpbg, Shank3, Onecut3,
Mpzl1, Fndc10, Fryl, Kansl3, Kcnq1, Ggta1, Slc14a2, Tmem209, Cd44, Cacna1h, Spmip7, Erlec1, Lrrc8b, Srpk2, Gcsh, ZNF660, Il18rap, Grsf1, Flywch2, Ulk1, Prkd1, Msrb3, Arhgap35, Nptx1, Nfatc4,
Cpa4, Ttc23, Slc25a47, Sorbs1, Dync2i1, Shh, Abtb3, Krt8, Polr3e, Tnnt2, Prickle2, Hectd1, Myof, Fbxl4, Gkap1, Lamc1, Pick1, Rasa2, Usp22, Aldh1l1, Gcgr, Strip2, Sec24a, Myo1d, Hbs1l,
Spock3, Esrp1, Alg5, Rap1gap, Pkp3, Vtcn1, Cgnl1, Ror2, Borcs5, Myo10, Agbl5, Ntf5, Csnk1e, Brd3, Irgc, Asic1, Rab2a, Prkcz, Katnb1, Katnbl1, Snapc3, Ube2ql1, Nhsl3, Irf6, Ufsp1,
Cfap298, Enkur, Lrguk, Mboat2, Cnnm1, Slc22a15, Trpt1, Map3k9, Mmp11, Fbxo21, Nqo1, Flna, Anapc4, Fut2, Gsto1, Bok, Dcaf5, Vars2, Grin2d, Mpzl3, Marveld2, Rnft2, Siglec15, Grin1, Nup155,
Rom1, Dvl1, Lmo4, Tmc5, Rdh13, Mbd1, Nexn, Cd151, Shroom3, Ttll1, Ca5b, Dsc3, Map4k5, Galnt1, Casz1, St14, Hipk2, Pkp2, Wasl, Rcor3, Myrf, Phf7, Foxo1, Sec63, Itgb1,
Micos13, Pgrmc1, Tmem44, Krt18, Fbxw8, Rbm3, Fjx1, Ublcp1, Sema7a, Gk5, Cdkn1c, Ism1, Dusp18, Grpel2, Hoga1, Serinc2, Fbxo47, Npnt, Iars2, Dusp28, Atp13a4, Crabp2, Kdelr3, Stard10, Resf1,
Etfbkmt, Ykt6, Tuft1, Slc4a3, Gnl2, Dcaf6, Itpr3, Slc60a1, Fhl2, Nom1, Pik3r3, Pus7, Ttc3, Abhd11, Gldc, Slc6a9, Perm1, Msantd3, Lrrc8e, Ccdc9b, Tmem183a, Golim4, Sbf1, Atp10b, Bag5,
Syt12, Shc2, Rbmx2, Synm, Hyal1, Camsap3, Micall2, Spindoc, Zfp410, Shoc2, Plekhg1, Bnip3l, Fastkd3, Traf7, Nrg4, Lama5, Dsg2, Dspp, Zfp354a, Ltbp4, Slc1a4, Fam241a, Cav2, Rtl9, Dhcr24,
Wipi1, Pmel, Hdgf, Ndfip2, Ret, Gnpda2, Msh3, Ppp1r12b, Csgalnact1, Fbxo17, Adgrl2, Mprip, Cfap47, Rassf6, Qtman, Arrdc1, Atp2c2, Ephb2, Hgfac, Numbl, Gmeb2, Whrn, Kdm1a, Ppp2r3a, Hook1,
Pithd1, Mapk8ip1, Wnt4, Ndrg4, Erbb2, Map3k2, Tnk1, Mapk6, Rgn, Lrrc75b, Pdpk1, Thtpa, Abcd3, Rsad1, Mageh1, Fcsk, Mettl27, Usp6nl, Slc67a1, Fbln2, Ttc39a, Thap4, Vps37a, Arhgef26, Plscr3,
Lsr, Ociad2, Muc21, Clcn3, Srgap1, Blcap, Sdc1, Trpc3, Dbn1, Etv4, Anxa3, Fhl3, Psmd9, Map3k20, Wnk4, Gnrhr, Scara3, Lad1, Cidea, Psmd4, Cyp39a1, Bag4, Nck2, Map7, Drap1,
Lrrc56, Maco1, Traf3ip2, Prrg4, Tmem59l, Lnx1, Itgb3, Cfap20, Ppa2, Polr2h, Prrc2b, Vezf1, Fam131c, M1ap, Tubb3, Pla2g12a, Tsg101, Wfs1, Por, Arfip2, Bmpr1a, Chrna1, Cobll1, Sccpdh, Glce, Trpc1,
Gpnmb, Cldn4, Paox, Rbpms, Ccdc89, Dctn2, Kazald1, Ranbp17, Amn1, Trpm4, Ndrg2, Eci2, Cfap20dc, Rnf183, Meis3, Spmip4, Smim14, Rnd2, Zkscan17, Mrgpre, Ankrd10, Setd3, Tsr3, Nav3, Slc9a5,
Hid1, Fam216a, Fubp3, Zdhhc12, Arhgef18, Chrnb1, Osbpl5, Lmbr1l, Lrrc31, C1qtnf4, Farp1, Bmx, Adamts6, Gabre, Ip6k2, Creb3l4, Spint2, Ocln, Elmod1, Gars1, Ankrd16, Chst2, Dsc2, Palld, Lrrc10b,
Ccdc120, Tmem184a, Arl2bp, Kctd15, Ppm1b, Rhbdf1, Dixdc1, Ppfia3, Bpi, Mlph, Net1, Krtcap3, Gpa33, Col13a1, Rcor2, Nrtn, MORC2, Fbxo22, Fdx1, Nudt6, Abhd5, Sack1g, Mapk8, Mall, Fstl3,
Esyt2, Rflnb, Zbtb8b, Sod1, Ccdc25, Adgrg2, Glyr1, Zfp827, Bean1, Atp6v0d2, Crtc1, Zfp655, Esrp2, Cast, Sanbr, Baiap2l1, Kif3c, Fbrsl1, Moxd1, Prss8, Rcan3, Ttc8, Perp, Fabp4, Mapk12,
Trim13, Cacnb3, Neo1, Cd33, Agbl3, Rnf4, Large1, Sfxn3, Rnf14, Tmem102, Vsig1, Arvcf, Enpp5, Tgfb1i1, Bcl2l2, Zbtb38, Epop, Lzts2, Epb41l4b, Epm2aip1, Acp3, Arhgef37, Cdh6, Anxa11, Kremen1,
Dync2h1, Odad1, Rtn4, Kifc2, Acsl3, Rnaseh2a, Nxpe3, Cdkn2b, Pex26, Foxp4, Faxc, Prxl2a, Ap2a1, Pxylp1, Ptprk, Pnck, Efna4, Ldlrap1, Lamb1, Klhdc10, Tead2, Neu2, Plaa, Itga7, Ctnnal1,
Igsf3, Tafa5, Slc29a4, Mast1, Amot, Ica1, Usp30, Abcg1, Iqank1, Slc16a11, Upf3a, Eya2, Cxcl17, Mad2l2, Mex3d, Galnt15, Scrg1, Traf4, Stx1a, Cul7, Fbxl2, Ttll7, Dzip1l, Rab36, Cxxc5,
Lrrc20, Efhd1, Enah, Mthfd1l, Parn, Cnksr3, Zc3h6, Klhl30, Phldb2, Ankrd28, Atp8b3, Tbcd, Ldb1, Slc52a3, Unc45a, Kcnq4, Ripk4, Slc20a2, Map3k6, Zfand4, Azin2, Tango6, Atp10a, Ahnak2, Med22,
Las1l, Slc75a1, Eif2b3, Tmem134, Zbtb47, Lypd6b, Chrd, Slc37a1, Rtca, Magi3, Nckap1, Tnks2, Vldlr, Ppp1r2, Slc44a3, Ggact, Gfra1, Lrrn1, Ccp110, Tef, Tcf3, Bcam, Fnbp1l, Eif6, Scn4b,
Vash2, Cldn3, Ttc36, Fdps, Fbxo4, Tamm41, Atp1b1, Pik3c2a, Echs1, Tcf7l1, Cdc14a, Mchr1, Tspan4, Cmtm4, Rorc, Mob1b, Tmem9, Arglu1, Erbb3, Smoc1, Mapt, Vstm5, Ippk, Ankrd50, Grhl2,
Cracdl, Tas1r3, Tcaim, Slc16a2, C1galt1, Rell1, Tmem40, Tex35, Tpd52, Sema3f, Tlcd1, Slc25a48, Tomm20, Pdlim7, Sh3bgrl2, Ddr1, H13, Cdk18, Plaat1, Nudt12, Sspn, Mdfi, Vangl1, Ube2j2, Pmvk,
Atad1, Bid, Acot9, Zfp37, Slc25a17, Anxa1, Slc25a4, Izumo4, Efl1, Cnot7, Tenm1, Sgsm3, Nrbp2, Tspan15, Cyb561, Ptgfrn, Btf3l4, Piwil4, Senp6, Mthfd2l, Ppp1r13l, Ppp2cb, L3mbtl3, Cnih2, Nt5e,
Ctxn1, Pafah1b3, Ifitm10, Pnpla6, Fbxw9, Rplp0, Tmem138, Atxn7l3, Pex39, Chmp2b, Dync2i2, Hs6st2, Adamts14, Sh3yl1, Fzd6, Uxs1, Sgpp2, Kcmf1, Acer2, Zfp503, Zfp618, Ptpn9, Lims2, Taf4b, Tincr,
Pef1, Proc, Pparg, Per2, Pias2, Zzz3, Thbs3, Epha1, Zc2hc1c, Aak1, Cdk5r2, Cldn6, Ncmap, Kif21a, Snx4, Clip2, Ffar2, Sowahb, Wdr35, Podxl2, Mxra8, Fastk, Dctn6, Bmp3, Acp7,
Slc25a46, Cdc42ep5, Sptb, Btn1a1, KIAA1217, Thra, Micu3, Cilk1, Atp8b1, Cldn7, Pip4k2c, Als2cl, Foxa1, Pabpc1l, Cul4b, Mipol1, Uevld, Sft2d3, Tctn2, Ccn2, Ikbip, Syne2, Fgfrl1, Smad4, Mrtfa,
Zscan2, Chst8, Scnn1a, Ddb1, Eps8l1, Sgf29, Dtna, Maged2, Brsk1, Paqr5, Tmprss6, Gcnt3, Pcdh15, Cdk7, Rnf207, Akap12, Arap2, Myo5c, Mical3, Zfp668, Adam11, Zfp711, Fdft1, Arpp19, Auts2,
Elmo3, Fat4, Pak1ip1, Inpp5a, Lyst, Tas1r1, Sdhaf1, Shox2, Epb41l5, Dnpep, R3hcc1, Lrig3, Plekhg3, Ahcyl1, Nae1, Slc44a4, Mboat1, Dstn, Tnik, Mospd1, Nucb2, Ppil6, Epas1, Phc1, Synpo2l,
Upf3b, Rusc1, Hook2, Nkain1, Sh3gl2, Ttll4, Plpp2, Vmac, Plcg1, Zcchc14, Dag1, Tanc1, Npy, Exph5, Zbtb42, Ano10, Mtfr1l, Bmp1, Gtsf1, Snx7, Cibar1, Awat1, Vwa7, Kcnu1, Cdip1,
Agxt, ZNF397, Wwox, Hes6, Atxn10, Ankmy1, Kansl2, Sorbs2, Gnb5, Hip1r, Slc30a3, Kcnk12, Notch4, Dnmbp, Pacsin3, Trim2, Hsd17b10, Ift74, Cyb5r3, Nxpe4, Fhip2a, Dusp9, Cbarp, Wnt7a, Sorcs2,
Ube2g1, Pgap3, Itgb6, Prom1, Tmed4, Cubn, Git1, Rictor, Lrp8, Ptpn3, Rab15, Shroom1, Acsl6, Ddah2, Myo1b, Dennd11, Adarb1, Tiam2, Mgst3, Klhdc2, Pgap1, Efcab8, Nhlrc2, Atp13a3, Gjb3,
Cry2, Clcn2, Mex3a, Mnmip1, Pi4k2b, Rhobtb2, Endod1, Atp9a, Nkapl, Zswim5, Gorasp2, Rptor, Gipc1, Odf2, Septin10, Alg10, Ufd1, Ankrd13b, Dgcr8, Pnpla2, Klc3, Gss, Card14, Camk2d, Carhsp1,
Cipc, Xkr4, Cdk5, Atxn1l, Dnajc22, Cdc50b, Galr3, Bod1, Ptk7, Wnt10b, Ppfia1, Hs6st1, Llgl2, Il1r2, Arfgef1, Lynx1, Clic3, Plcd3, Psme4, Gca, Mrgbp, Shroom2, Krt23, Syce1l, Tbc1d15,
Cfl2, Map4k4, Acsl4, S100pbp, Glrx5, Fam135a, Actr10, Ngef, Akirin1, Arhgef5, Per3, Fzd8, Cdc42bpa, Ubxn2a, Mier3, Pwwp3a, Calcoco1, Gna11, Usp43, Muc1, Igsf11, Asap2, Tmem79, Afap1, Plekhg2,
Epcam, Adgrl1, Cuedc1, Cdyl2, Ankrd54, Prdm4, Trpc5os, Serpini1, Mcam, Usp53, Trim39, S100a16, Inava, Krt19, Rin1, Slc45a3, Cdc42ep1, Usp32, Inha, Garnl3, Sox11, Arhgap5, Ktn1, Paqr7, Thap12,
Nbea, Miga1, Ccnjl, Fgfbp3, Pir, Ankrd22, Cptp, Emp2, Itga6, Cxcl12, Igsf5, Vangl2, Clu, Dcun1d4, Efnb2, Bbs2, Mgat4b, Sox13, Aldh1a3, Dennd2d, Rab27b, Krt20
